Set: AF-73-HJ84_0.1uM
Species: Homo sapiens
Database: Harmonizome dataset NIBR DRUG-seq U2OS MoA Box Gene Expression Profiles
Description: Dose=0.1uM, (1S,2S,5R)-3-N-[(7-chloronaphthalen-1-yl)methyl]-2-N-(pyridin-3-ylmethyl)-3-azabicyclo[3.1.0]hexane-2,3-dicarboxamide, Kallikrein-related Peptidase 7 (KLK7) Inhibitor targeting KLK7 (Novartis, 25144336)
Link: https://pubchem.ncbi.nlm.nih.gov/compound/25144336
Set type: drug perturbation
Association: gene-drug perturbation associations by differential expression of gene following drug perturbation
Measurement: gene expression by RNA-seq

Increased expression (109):
LGALS3BP, VIM, VAPA, LSM7, THOC6, FKBP1A, RPL18, SCARA3, RPL28, MYL6, PGP, TRAP1, RPL18A, TNNI3, SELENOW, RPS28, PHPT1, CDC20, SELENOM, PAFAH1B3, VPS28, PFN1, LGALS1, PLCB3, PSMB5,
CPNE2, TUBB, POLR2I, PRRX2, ZNF740, FES, SKP1, EIF5AL1, TBCB, COX8A, MFAP2, SNRPA, C19orf33, IMPDH2, NDUFA11, CIB1, PDZD2, UQCRQ, MICOS13, HSPB1, FXYD6-FXYD2, RHOG, HSD17B10, ELOB, RPS15,
C12orf57, ATP5F1D, TRAPPC2L, RPS21, AGTRAP, IFITM2, TSPAN4, MCM5, POLR2L, DESI2, CASTOR1, RPS5, PLEC, MDK, EIF3G, SSNA1, TCOF1, SF3B6, ZNF593, MRPL4, NDUFS7, CAPNS1, FKBP1C, PDXK, CD320,
PKIG, FAAP20, VMP1, MED25, MYL9, IDH3G, ARL2, SCAND1, MAGED1, LMNA, GET3, ASPSCR1, DPM3, CALU, TIMM17B, TPI1, RABAC1, TBC1D25, AXL, URGCP-MRPS24, UBC, CC2D2B, SORBS3, SLC12A9, MVK,
ADGRE5, RPLP2, RPS9, NDUFA13, HOOK2, STOML2, MAPK12, PTOV1, SHMT2

Decreased expression (155):
ARPC1B ISCA1 MAGEF1 GNAS RAI14 C14orf119 FAF1 RPL3 NDUFAF8 CDKN1B NME1-NME2 TAF7 ZNF747 LARP6 YME1L1 CLPTM1L SEC61B CENPS-CORT CCDC25 HNRNPAB DNASE2 EIF2B2 TXN2 CSTF1 MTCH1
MFAP1 EEF2KMT CENPW YBX3 SURF6 ST20-MTHFS PNMA1 EP400 CHCHD1 DDX17 HNRNPD LIN7C SPATS2L TXNL4A RPL23 SEC61G MFN2 NDE1 FAM32A TPT1 CSAG3 NDUFV2 TMED2 RGPD1 MARCKSL1
DHRS2 CXorf38 LINS1 CHRAC1 JTB TBCC UBIAD1 RAN KIAA1671 BAG3 SDF2 GID8 ABCD4 CDK2 DYNLL1 RHOQ TMEM115 PIGS NPM1 SLC7A1 GBA2 INTS14 PRAME TBC1D7 ZDHHC6
CCDC142 SAC3D1 ANKRD2 ITM2C TMEM184B STMN1 FAM114A1 RPL4 TTC39C TXNRD1 DDIT3 SLC2A10 DTX3 TTC38 ALDH3A2 COTL1 UQCRH SRI RAB7A TXNDC11 BAG2 RNF20 DBI ADAR ATP5PF
AFG3L2 SVIP DZIP1 SLC39A14 TCF7L1 PLEKHA8 EEF1A1 POLR2B CDIPT RPS26 IMMP2L KDM5C SUMO2 IFT27 LIX1L EIF4H SLC48A1 TPM1 RANBP10 CALM2 WAC CFDP1 CC2D1B MRPL14 USP39
HDAC7 ATP6V1H TMA7 RHNO1 KNSTRN FAM171A2 ID3 SLC67A1 PRNP C8orf88 RPL7A MIS12 SLC68A1 JPT1 NRDC MFF HERPUD1 LMTK3 CHRNB1 ATP5F1B RPS8 PIM3 MRPS7 TATDN2 RPL27A
GOLGA4 UBQLN1 TOMM40 TOR1A PABPC4
